Organism: Homo sapiens
Source: Enrichr library LINCS L1000 Chem Pert
Set type: genes differentially expressed after treatment with a drug or compound
Resource: https://clue.io/

Up-regulated or higher (68):
- UTP14A (UTP14A small subunit processome component)
- GRN (granulin precursor)
- ITGB3 (integrin subunit beta 3)
- FRZB (frizzled related protein)
- CBFA2T2 (CBFA2/RUNX1 partner transcriptional co-repressor 2)
- CA6 (carbonic anhydrase 6)
- ADH5 (alcohol dehydrogenase 5 (class III), chi polypeptide)
- C5 (complement C5)
- SPPL2B (signal peptide peptidase like 2B)
- CEP97 (centrosomal protein 97)
- PNLIPRP2 (pancreatic lipase related protein 2 (gene/pseudogene))
- RPL39L (ribosomal protein L39 like)
- ZNF813 (zinc finger protein 813)
- TBP (TATA-box binding protein)
- TFPI (tissue factor pathway inhibitor)
- PMP22 (peripheral myelin protein 22)
- POLD4 (DNA polymerase delta 4, accessory subunit)
- DICER1 (dicer 1, ribonuclease III)
- ZNF586 (zinc finger protein 586)
- APOE (apolipoprotein E)
- CRK (CRK proto-oncogene, adaptor protein)
- AQP1 (aquaporin 1 (Colton blood group))
- TBPL1 (TATA-box binding protein like 1)
- HERC6 (HECT and RLD domain containing E3 ubiquitin protein ligase family member 6)
- BNC2 (basonuclin zinc finger protein 2)
- GNG5 (G protein subunit gamma 5)
- APEH (acylaminoacyl-peptide hydrolase)
- NMT1 (N-myristoyltransferase 1)
- IL12A (interleukin 12A)
- PSMB10 (proteasome 20S subunit beta 10)
- CDK13 (cyclin dependent kinase 13)
- ATP2B3 (ATPase plasma membrane Ca2+ transporting 3)
- FAM149A (family with sequence similarity 149 member A)
- DPF2 (double PHD fingers 2)
- NPBWR2 (neuropeptides B and W receptor 2)
- IMPG1 (interphotoreceptor matrix proteoglycan 1)
- SMNDC1 (survival motor neuron domain containing 1)
- NR2F6 (nuclear receptor subfamily 2 group F member 6)
- RBM15B (RNA binding motif protein 15B)
- BSPRY (B-box and SPRY domain containing)
- FOSL1 (FOS like 1, AP-1 transcription factor subunit)
- ASIC2 (acid sensing ion channel subunit 2)
- CROCC (ciliary rootlet coiled-coil, rootletin)
- PTMA (prothymosin alpha)
- PTK2B (protein tyrosine kinase 2 beta)
- GNB1L (G protein subunit beta 1 like)
- MVB12B (multivesicular body subunit 12B)
- CDX1 (caudal type homeobox 1)
- C1orf56 (chromosome 1 open reading frame 56)
- BCLAF1 (BCL2 associated transcription factor 1)
- PPP1R14B (protein phosphatase 1 regulatory inhibitor subunit 14B)
- CRTC3 (CREB regulated transcription coactivator 3)
- NRP1 (neuropilin 1)
- CDH4 (cadherin 4)
- MMP1 (matrix metallopeptidase 1)
- GTF2E2 (general transcription factor IIE subunit 2)
- KIAA0319 (KIAA0319)
- DRD1 (dopamine receptor D1)
- TAPBPL (TAP binding protein like)
- PLPBP (pyridoxal phosphate binding protein)
- MNAT1 (MNAT1 component of CDK activating kinase)
- HSPH1 (heat shock protein family H (Hsp110) member 1)
- SYNGR3 (synaptogyrin 3)
- NOTCH1 (notch receptor 1)
- CRY2 (cryptochrome circadian regulator 2)
- JAK3 (Janus kinase 3)
- HSP90B1 (heat shock protein 90 beta family member 1)
- DSG2 (desmoglein 2)

Down-regulated or lower (91):
AAK1, ABI2, ADAM28, AGPAT1, ALMS1, ALX3, AMIGO2, APMAP, ARHGAP33, ARID4B, ARID5B, ARIH1, ARL6IP4, ATP2B3, ATP6V0C, B4GALT1, BBIP1, BET1, BLVRB, BRD3OS, CA4, CADM4, CALM1, CASP6, CD55,
CDC14A, CDC14B, CDK10, CDKN1C, CLDN7, CPNE6, CTSB, CYP4A11, DAXX, DCAF8, DDX19A, DKK3, DNAH17, DNAH6, DNAI2, DNTTIP2, DOCK6, DPT, DPYD, EIF4B, ENPP1, ESR1, FAM162A, FAM53B, FOXD2,
FPGS, GOLGB1, GPAA1, GRIN1, HDAC6, HEY1, HLA-DRA, HNRNPD, HNRNPH2, ID4, IPO9, ITGA2B, ITGA8, ITGB4, KAT8, KDELR2, LPAR2, NALF2, NHLRC2, NR2E3, NRXN2, NRXN3, PLEKHH3, PPP1CA, PSMC6,
PVALB, PVR, PYY, RUVBL1, SKIC2, SPAG7, STX1A, SUV39H1, TALDO1, TANC2, TAOK2, TM4SF1, TMEM230, XPO7, ZNF821, ZSWIM1

Gene list: CPC006 SKMEL1 6H-parthenolide-10.0
